Organism: Homo sapiens
Source: BioGRID ORCS
Library: CRISPRn Senescence Targeted Library (Wang, 2019) (CRISPRn, knockout, Cas9)
Format: Pool, phenotype screen
Genes scored: 1416
Analysis: MA-plot
Study: Liu X (2019), PMID 31219803

Hits (30):
- TP53 (tumor protein p53): Log10 6.83
- CDKN1A (cyclin dependent kinase inhibitor 1A): Log10 3.42
- ARID3A (AT-rich interaction domain 3A): Log10 2.57
- MORF4L1 (mortality factor 4 like 1): Log10 2.46
- CHEK2 (checkpoint kinase 2): Log10 2.39
- MDK (midkine): Log10 2.31
- ZBTB7A (zinc finger and BTB domain containing 7A): Log10 2.31
- AHNAK2 (AHNAK nucleoprotein 2): Log10 2.28
- ITSN2 (intersectin 2): Log10 2.26
- ARHGAP24 (Rho GTPase activating protein 24): Log10 2.19
- IKBKB (inhibitor of nuclear factor kappa B kinase subunit beta): Log10 2.13
- SESN2 (sestrin 2): Log10 2.08
- SMAD7 (SMAD family member 7): Log10 2.05
- CASP9 (caspase 9): Log10 2.04
- NDUFB1 (NADH:ubiquinone oxidoreductase subunit B1): Log10 2
- ATM (ATM serine/threonine kinase): Log10 1.97
- FDPS (farnesyl diphosphate synthase): Log10 1.95
- AKT1 (AKT serine/threonine kinase 1): Log10 1.88
- MTOR (mechanistic target of rapamycin kinase): Log10 1.87
- OXTR (oxytocin receptor): Log10 1.85
- FOSL1 (FOS like 1, AP-1 transcription factor subunit): Log10 1.82
- HAS1 (hyaluronan synthase 1): Log10 1.81
- GCLC (glutamate-cysteine ligase catalytic subunit): Log10 1.81
- OGG1 (8-oxoguanine DNA glycosylase): Log10 1.8
- GPSM1 (G protein signaling modulator 1): Log10 1.79
- MIF (macrophage migration inhibitory factor): Log10 1.79
- POT1 (protection of telomeres 1): Log10 1.78
- IRF7 (interferon regulatory factor 7): Log10 1.77
- TNFRSF21 (TNF receptor superfamily member 21): Log10 1.74
- CRISPLD2 (cysteine rich secretory protein LCCL domain containing 2): Log10 1.65

Screen: Senescence genes in BJ, Bleomycin 40 µg/mL
The author states that 30 genes found to be significantly enriched (p<0.05) in two replicates represent candidate senescence genes
Cells: BJ (Fibroblast Cell Line)
Setup: Drug Exposure, 27 Days, Bleomycin 40 µg/mL
Phenotype: senescence
